CPC006 HA1E 6H-BRD-A24054354-10.0
Homo sapiens, Enrichr library LINCS L1000 Chem Pert

Set type: genes differentially expressed after treatment with a drug or compound
Resource: https://clue.io/

Up-regulated or higher (42):
AASS, ABCA4, ADCY2, ADH5, AMT, AMZ2, APC2, ARFGAP1, BIRC2, CAPRIN1, CCDC144A, CENPC, CETN1, CHRNG, CRISP1, CRY2, CTF1, CTTN, DCK, DICER1, DTL, DTNB, ERAL1, GAPDH, GRN,
GTF2H3, HADHA, HCG4B, HLA-DRA, HSP90B1, ICAM1, IFT122, JPT2, KANSL1L, MARS1, PDGFRA, PTK2B, PTN, RFX5, TANK, TBXA2R, TCP11L1

Down-regulated or lower (14):
- TP53BP1 (tumor protein p53 binding protein 1)
- ARID5B (AT-rich interaction domain 5B)
- SMYD3 (SET and MYND domain containing 3)
- PSMD9 (proteasome 26S subunit, non-ATPase 9)
- GATA4 (GATA binding protein 4)
- ABCE1 (ATP binding cassette subfamily E member 1)
- DAPK3 (death associated protein kinase 3)
- ZXDC (ZXD family zinc finger C)
- IRF5 (interferon regulatory factor 5)
- ELAVL1 (ELAV like RNA binding protein 1)
- CACNA1C (calcium voltage-gated channel subunit alpha1 C)
- AAGAB (alpha and gamma adaptin binding protein)
- ABCD3 (ATP binding cassette subfamily D member 3)
- DAPK2 (death associated protein kinase 2)
